Organism: Homo sapiens
Source: Enrichr library LINCS L1000 Chem Pert Consensus Sigs
Set type: genes differentially expressed after treatment with a drug or compound
Resource: https://maayanlab.cloud/sigcom-lincs/#/Download

Up-regulated or higher (247):
ACKR3, ACP6, ADD3, ADORA2B, AGRN, AHNAK2, AK4, AKAP1, AKR1B10, ALDH4A1, ALOX15B, ANK2, ANO1, ANXA3, ANXA5, APOBEC3A, AREG, ARPP19, ASNS, ASPH, ATN1, ATP2A2, B4GALT5, BCL2A1, BHLHE41,
C1QBP, CAD, CALB1, CAPRIN2, CAVIN1, CBS, CCN3, CCND1, CD9, CDC42BPB, CDK18, CDKN2A, CEACAM1, CEMIP, CHD7, CLASRP, CLEC2B, CLTB, CMPK1, COL16A1, COL18A1, COL4A6, COL9A2, COMP, COPS7A,
COXFA4L2, CTSZ, CUEDC1, CX3CR1, CXCL11, CXCL14, CXCL3, CXCL9, CYB561, CYP2J2, DDIT4, DMPK, DNAJC10, DNTTIP2, DUSP7, E2F2, EIF4EBP1, EIF5A, EMP1, ENO2, EOGT, EREG, F12, F3, FABP4,
FABP7, FAM107A, FBN2, FERMT1, FGF1, FGFBP1, FGFR3, FKBP9, FOSL2, FOXA2, GAS7, GBP1, GBP2, GCH1, GFAP, GGNBP2, GOLGA8A, GOLIM4, GPATCH8, GPX2, GRIA2, GSDME, HMGA1, HMGCS2, HOXB7,
ID1, IFI44, IFI44L, IFI6, IFIT1, IFIT2, IFRD2, IGFBP4, IL15RA, IL20RA, IRAK1, ITGB4, JAG2, KANK1, KIAA0753, KLF5, KRT14, KRT17, KRT23, KRT5, KRT6A, KRT6B, KRT7, LAMB3, LAMC2,
LGALS3BP, LGALS4, LILRB4, LIMK2, LRRC8D, LY6D, MARCKS, MBP, MCTP1, MEIS1, MFAP2, MGLL, MIA, MICALL1, MME, MMP7, MRPS12, MT1X, MTCL1, MYBPC1, MYC, NAV2, NCOR2, NDRG4, NEBL,
NFIC, NOP16, NPIPA1, NR1H2, NR2F6, NTRK2, OASL, OXTR, PADI2, PAN2, PCOLCE2, PDE4DIP, PDLIM7, PEX5, PFKFB3, PHLPP1, PLEKHB1, PLP1, PLPP2, PMP2, PNMA2, PODXL, POGK, PPARD, PPP1R13L,
PRR7, PSAT1, PSMB8, PSME3, PTHLH, PTPRE, PTPRZ1, PUF60, PYGB, QDPR, RBM34, RBP4, RCAN1, RCN1, REC8, RPP40, S100A2, S100B, SACS, SAMD4A, SCGB2A1, SEMA3B, SERPINB2, SERPINB5, SH3TC1,
SIRPA, SLC16A1, SLC2A1, SLC39A14, SLC47A1, SLC7A1, SLC7A11, SLC7A5, SORBS1, SORBS3, SORD, SOX17, SPAG16, SPARC, SPRY2, SRM, SRPX2, ST6GALNAC2, SYNM, TBCB, TCN1, TFF2, TFF3, TGFBR2, THBS4,
THY1, TIMM9, TJP2, TLN1, TLR2, TLR4, TMEM14A, TMEM45A, TNFAIP6, TNFRSF25, TNNC1, TNNT1, TOMM20, TRAF3IP2, TRIM29, TSEN2, TUBB2B, TXNDC9, UGT2B28, XAF1, ZIC1, ZYX

Down-regulated or lower (243):
KIF20A, PTGES, SESN1, IGFBP5, SUSD4, SRGN, KLHDC10, CD52, CXCL12, CFAP20, GSTZ1, PAPSS2, TARP, HPCAL1, WNT5A, RRM2, ABCA8, CCNG2, S100A9, TGFBI, DEFB1, SKAP2, CHMP4A, GPNMB, SDC2,
DUSP10, FLRT3, GEM, GULP1, ATP8A1, SFRP1, TFPI, SLC24A3, DPP4, PARM1, ABCC4, NEU1, CLDN10, CD40, EXT1, NLRP2, NUSAP1, PMP22, TYROBP, TFPI2, MPO, OAT, RRAS2, COLEC12, ENC1,
ESYT1, ATP5PD, KLRB1, FAM13A, TM7SF2, DLC1, PPP2R3C, STK3, CRISP3, LEPR, FUCA1, SELL, CKS2, ARMCX1, IFI30, NOSIP, SHROOM2, ADGRF5, EFNA1, COL15A1, CDC20, SERPINA3, SERPINB9, EPCAM, SF3B5,
AGR2, THSD7A, AQP3, SPP1, S100A8, PRR15L, BLNK, TMSB15A, VAMP8, TMEM131L, SPON2, DPM3, PPP1R3C, STC1, INSIG1, PPP3CA, RARRES1, PLXND1, CRYM, CYP1B1, ATP9A, MAP7, TEX10, RNASE1, ROBO1,
TBL1X, MAMLD1, SURF1, GNAS, SERTAD2, CYBA, JCHAIN, DPYD, TIAM1, ENPEP, FN1, CDK19, GALC, PRKCB, VPS26A, BASP1, JPT1, SLC6A14, MYBL1, HSD17B6, LGALS3, FOXD1, ADIRF, MAF, MCOLN1,
IDI1, DCLK1, WNT5B, FGF13, SMURF2, YME1L1, NDUFB8, ARHGAP6, RPN2, TBPL1, PAEP, TBC1D9, ST6GALNAC5, GLO1, NBEA, TACSTD2, DLX2, CHST15, ST6GAL1, PSMD2, HMOX1, SLC3A1, TMEM255A, TNFSF9, EPHX1,
TM4SF20, HSPA1A, EGF, CCR7, OSR2, TCTA, LTF, RND3, CAPN2, TENT5A, NCAM1, CRK, REG3A, MAPKAPK2, DIO1, SMARCA1, NRGN, NID2, PEG10, SLC16A4, KAZN, CLIC4, POU2AF1, CITED2, NXN,
KLHL24, CCNB2, PBLD, PEG3, FZD2, MAN1A1, VASH2, MAFB, VPS28, TENT5C, NR3C1, ELANE, TOX3, GSE1, BPIFA1, TRIM24, HMGN3, KCNS3, ATP5IF1, TPD52L1, STAP1, SST, PHTF2, DEPTOR, TPK1,
MAGEB2, PDGFC, PGF, ITM2A, ZSCAN31, PRDX2, SELENBP1, LGALS1, PTTG1, NR2F2, STAM, NFKB2, LYZ, MSMB, LCN2, ADCY9, CLU, BAG3, CUTA, SGK1, AGTR1, IER5, GOLM1, SQOR, UCP2,
PHF20, HERPUD1, GLRX, CNOT4, CD55, RNASE6, SC5D, PLAAT4, IGFBP2, CD302, CHRDL1, JADE3, HOXC6, PPP1R7, ANKMY2, SERPINF1, PBX3, FAM117A

Set: Phenamil
